Set: RAD52
Species: Homo sapiens
Database: Harmonizome dataset CM4AI KOLF21J CRISPRi Gene Perturbation Atlas
Description: RAD52 homolog (S. cerevisiae). The protein encoded by this gene shares similarity with Saccharomyces cerevisiae Rad52, a protein important for DNA double-strand break repair and homologous recombination. This gene product was shown to bind single-stranded DNA ends, and mediate the DNA-DNA interaction necessary for the annealing of complementary DNA strands. It was also found to interact with DNA recombination protein RAD51, which suggested its role in RAD51 related DNA recombination and repair. A pseudogene of this gene is present on chromosome 2. Alternative splicing results in multiple transcript variants. Additional alternatively spliced transcript variants of this gene have been described, but their full-length nature is not known. [provided by RefSeq, Jul 2014] (NCBI Entrez Gene Database, 5893)
Set type: gene perturbation
Association: gene-gene perturbation associations by differential expression of gene A following perturbation of gene B
Measurement: gene expression by RNA-seq

Increased expression (260):
FPR2, HORMAD2, OSGIN1, MYBPC3, AZGP1, PROB1, GJB4, PAX7, FETUB, GABRA4, TNIP3, TRIM77, WNT3A, SLC35G5, PON1, SLC22A16, KLHL34, NTRK1, SRL, HRH4, SPOCK2, SACK1A, CTRC, BSND, SPAM1,
MAGEA3, RFPL3, BRINP2, TRPV3, SLC39A12, GALR2, CLEC14A, ASGR2, ATP1A4, SPX, ETV2, SGCA, LXN, TWIST1, EBI3, DIO1, MMP28, MUC20, GADL1, CACNG1, GNAT3, C9orf152, NLRP10, CRX, CPB1,
SHD, LRRIQ4, S100A2, SMDT1, ABRA, SPMIP10, LTB4R2, CXCL13, SPI1, HEY1, ELOVL3, TBC1D3L, SLC2A2, APOBEC3H, TFF2, BDKRB2, MYPN, ERVW-1, ANGPTL8, CBLIF, TEX53, IRF2-DT, AGA-DT, PNMA8C, H4C14,
PEAK3, MEIOSIN, CHCT1, ERFE, KASH5, RTL9, NGEF, ABCA9, TRPA1, OR2A12, TMEM236, CD79B, CKM, GOLGA6L4, CLIP4, AGT, DAO, CHRD, PCDHB13, COX7A1, PPP2R1A, MYOT, UTS2, TBC1D8, PRDM7,
MS4A5, MSGN1, LTB, PRG3, KIAA1614, PLEK2, TAS1R1, IL1R1, C6, ATP13A4, SPINT4, BRDT, HSPA1L, LCN2, LRRIQ3, C2orf66, CAMK2A, HPX, LRRC25, CDH10, CD27, CBX4, ANKRD61, DPRX, SYPL2,
SMKR1, CLDN34, TMEM161A, HCRT, UBQLNL, ADGRA1, OAZ3, PIH1D2, GSC2, CCDC27, CGB2, KLK3, TMIGD1, SAMD5, ARL13A, CRYBA4, SLC17A8, SMIM10, AGAP2, PRSS37, GPR62, EGR2, FBXO47, PCDHGA5, PCDHGA2,
ANKFN1, MUCL1, AGXT2, LYL1, BCL2L15, CYP26B1, GRIN3B, C8orf89, UBXN10, KCNS1, NCF4, CDH12, RHAG, DRC1, UPK2, CHRM4, CCDC70, PLGLB2, CXorf58, DEFB134, GOLGA8K, TEX36, RP1, GPRC5A, TRAF3IP3,
GCNT7, RIIAD1, ANXA7, C10orf105, ANXA1, PPP1R3C, IFNK, PLGLB1, CCNA1, LRRC43, SEMG1, KCNK3, GNG8, KCNK2, PTGDR, C5AR2, PRRX1, A3GALT2, DDI1, GP1BA, ABCA13, CH25H, CSPG4, TNNC1, ACOX2,
PITX3, PLAAT4, VIRMA, RIC8A, RALGAPA2, OR2A14, MYOZ1, MYLK3, GDPD5, CHORDC1, JCAD, ACSL6, GPR18, KRTAP13-4, WDPCP, FANCA, UBE2D4, BCAR3, PSMB5, DEXI, RPL21, CALCOCO2, RTL4, DDX41, TEX15,
CHRNA9, PRELID2, FGF14, AMD1, DPM3, PTPRA, FAHD1, COQ6, SQLE, LRSAM1, IPO4, NPIPB13, ZNF724, SS18L1, ANAPC13, GRM8, OSBPL3, CWF19L1, UQCR10, USP7, DDOST, INTS8, GLI1, CDIN1, GPN3,
RNPEPL1, ESF1, SLC61A1, ELOVL6, PEX6, SLC39A11, ZNF853, ABLIM1, NSRP1, UBE3A

Decreased expression (109):
PARP3, ARID5B, PRIMA1, CATSPERG, GHR, SCYL1, DENND6B, GPER1, IFI16, MON1A, PRPF4, HSPB2, SPATA32, UPP2, KLHL31, ELAVL3, CYP2A13, TTC21A, UST, CCDC68, FOLR1, NAGS, GPR20, FLI1, LOX,
ATG2A, CRYGB, CPNE5, BHLHE41, DCAF12L2, STBD1, FDXACB1, LRMDA, CCDC78, RDH5, ZCCHC12, ABCB4, PPIC, BGN, CFAP92, PCDHAC1, CITED1, SFR1, ZNF835, MYZAP, IBA57, CXCR4, H3C14, MACROD2, JAK3,
CALHM2, DPEP3, RSL1D1, RAB11FIP2, MXI1, SNAPC5, LRRIQ1, MSRB1, TINCR, ERVK3-1, LIN28B, ARSB, MOK, ZNF10, VPS13C, GRIK2, STX3, PDCD6, STAT4, TRIM35, CHAC1, KCNAB2, CFAP410, AFG2B, ZNF324B,
LRRC37A, FBXO24, PPEF1, UFSP1, IGFBP5, PACRG, GPHRB, DPP4, RAD52, EDRF1, COA1, CREB3L2, ARIH1, FRMPD4, NME3, MYT1, AGAP9, TANK, RHOBTB1, NONO, MRPS7, LSM6, CLK1, CCDC138, OTUD4,
ABHD3, DOK3, ODAD4, DHRS13, WWTR1, RMP24, PLEKHA4, GABPB1, GNG3
